Organism: Homo sapiens
Source: Harmonizome dataset CM4AI KOLF21J CRISPRi Gene Perturbation Atlas
Set type: gene perturbation
Association: gene-gene perturbation associations by differential expression of gene A following perturbation of gene B
Measurement: gene expression by RNA-seq

Increased expression (283):
IZUMO4 HYAL4 CASP4 NOD2 FDXR PDZD9 DUSP10 FFAR4 DSG3 OLIG1 ASB17 ASB12 GABRA1 EPPIN BTK ENTHD1 DNAI2 GPR6 SRL TMEM14C TMPRSS11D HRH4 LURAP1L CD96 FGF21
FBXL8 ZNF200 RAI2 MFAP5 SLC9C2 BRINP2 MYO16 LGALS2 TSHZ1 GALR3 VCX LDHC MPP4 TPPP PRR29 NMUR2 HIC1 CYP4A22 FAM216B MMP28 NCCRP1 UBE2U CXCL2 GADL1 SNPH
PTGER2 PCDH8 GNAT3 FBXW5 LCN15 OC90 FOXJ1 C1GALT1C1L STAP1 HDC SAXO5 HAO2 PTH1R GBP4 MDC1 YPEL4 SIM1 SPRR2F FIMP1 C9orf43 PLCZ1 CATSPERH TMPRSS6 CES4A SQOR
TCIM C17orf113 LOC124904542 ZNF593OS SMIM43 OR52P1 CLEC20A AKR1C8 UBE2L5 H4C13 CATSPERZ TEKTIP1 CBLIF IGSF22 REP15 VSIG1 SCN7A ARHGEF38 CCDC92 SCRT2 SIM2 CATSPERD OR8D4 C3orf80 IL31RA
AKR1D1 EDAR PCDHA3 SEMA3G MYOC NPFF TAF1L ARL14EPL TUBA4B LTF LTB SHC4 STARD6 VCX3A ALG10B CELA2A CLDN22 GJD3 GABRB2 GFRAL OR13A1 CALML5 FOSB SCGB1A1 CATIP
LMTK2 SLC22A24 ERMN GRIN3B SLC6A12 ACSM4 ECM1 EPX SMIM17 PTPN22 NUTM2D CFAP47 ALOX5AP EPGN FZD1 FAM47E PCDHGB4 LIN7C LOC102723971 POF1B RAD51AP2 RPS26 HKDC1 KLHL6 C11orf91
CXCR5 CTAGE1 FAM222A AMIGO1 OR56A3 RNF112 NACA2 IL17REL KCNK4 IL1B IL40 AGXT2 WNT7B C2CD4A GRIN1 HSPA1L ZNF534 CLPSL1 POPDC2 SH2D6 CCDC177 CLNK MMP12 ADRA2A DRC7
SOWAHA PADI6 SMPD3 LKAAEAR1 ANKRD30A CYP4B1 PHACTR3 TWIST1 HIGD1C RASGRF1 CHTF8 RBP4 ALDH1A1 PTCH2 PITX2 CXorf58 CCNA1 TGM4 DUOXA1 ANKRD2 MOS PIK3R6 MOG BCL2L15 CTSS
MLC1 GPR61 NTN5 SYTL4 TMEM45B TM4SF19 FRMPD2 FAIM2 LGALS14 TRIM7 CDH26 CCDC166 FCRLB CLPX MDGA1 NOP10 SLC35B4 ZNF805 POLR2J2 SLC26A8 PLA2G15 SNAP25 ZDHHC14 RHOBTB1 SFMBT2
VWCE FOXP2 ZNF583 SH3BP1 PODXL FAM32A PSMD9 CDC26 TSLIG3A SLC7A8 SIPA1L3 DENND5B TNS1 PARP12 ANP32A CD151 STK39 ATP1B1 CC2D2A ZNF552 PTMS LPAR4 ZRSR2 CS ANP32B
TWNK ETFRF1 AFG2B RALGAPA2 ADAMTS20 NTN4 ZNF821 KCTD5 HEXIM2 FAM241B SIRAL2 NUP37 AKT2 RCE1 POMT2 ST6GALNAC4 CYP2B6 MTLN RGS5 FES SMU1 GCH1 TMC7 COG2 NABP2
TM2D3 DNAJC4 TDRKH KRI1 ARC ITSN2 SEPTIN6 SNX4

Decreased expression (160):
TICAM2 FBXO48 GGCX GEM AKT1S1 ACAP2 TMEM63C CDHR2 C1R TGFA MDH1B MYO3B DERL3 GOPC PKD2 UBE2D4 TTPAL HMMR TAOK1 GAS1 NOTCH3 BLM C3orf62 GBX1 SUGCT
ZNF776 CAVIN4 ARHGAP10 ADPGK NCOA6 RAB2B RASSF5 ETV7 SLC34A2 ADAM21 ADAM29 RAMACL RPS7 GIPR ANGPTL7 SHISA3 PDF SYBU C6orf118 SMPDL3A SCRG1 AKAP3 TMEM229B OR2A12 GRHL3
BTN3A3 OVOL3 CD160 CACNA1I CSMD3 HSD3B7 TGFB2 GMFG SHE OAF ISM2 FBXO32 SCUBE2 SLCO2B1 OR2F1 TTBK1 ANKFN1 PATL2 RAD9B CDH10 F11 BAHCC1 CAMK2B MAPK11 DAGLB
LYPD6 RIN2 ESPN RDH11 SLC25A26 FBXL17 GPC6 SYNC ADCY8 ADAMTS16 SMG6 ADPRHL1 ADRA1D GARIN2 CENPVL3 NPHS1 ZNF784 KLK1 ZCCHC2 MMP16 ABCA2 TIFA VIL1 G6PD VWA5B1
PSMC5 CHST12 PALS2 DNPEP NLGN4X MOB3B APPL2 MTMR1 KHDRBS2 WHRN MCAT GLUL VPS29 TMEM209 TGDS SLC41A3 GALNT12 TOP2B ARHGAP18 MSI1 DHX35 CSNK1G3 AVIL DNAJC13 SORBS2
ERI3 FCHSD1 MCMDC2 SLC13A3 CA14 CRYZL1 ASH1L LARGE1 TIMM50 TMEM70 IKBIP AAMP ANAPC7 DPP8 POU2F2 SGSM3 TSEN2 H2AC14 PHAF1 RIDA VSIG10 TFPI MEI1 TRIM25 SGCZ
SRRM5 H3C1 DMGDH RHBDL1 TMPRSS11E SGMS2 GRINA SMARCA4 ZC3H13 BRWD1

Gene list: PTF1A
pancreas specific transcription factor, 1a. This gene encodes a protein that is a component of the pancreas transcription factor 1 complex (PTF1) and is known to have a role in mammalian pancreatic development. The protein plays a role in determining whether cells allocated to the pancreatic buds continue towards pancreatic organogenesis or revert back to duodenal fates. The protein is thought to be involved in the maintenance of exocrine pancreas-specific gene expression including elastase 1 and amylase. Mutations in this gene cause cerebellar agenesis and loss of expression is seen in ductal type pancreas cancers. [provided by RefSeq, Jul 2008] (NCBI Entrez Gene Database, 256297)
